# RMC-6236_SNU-1

Organism: Homo sapiens
Source: Harmonizome dataset Tahoe Therapeutics Tahoe 100M Perturbation Atlas
Set type: drug perturbation
Association: gene-drug perturbation associations by differential expression of gene following drug perturbation
Measurement: gene expression by RNA-seq

RMC-6236 perturbation in SNU-1 cell line (Tahoe Therapeutics)

Increased expression (100):
- PDE4D (phosphodiesterase 4D)
- EEF2 (eukaryotic translation elongation factor 2)
- HDAC9 (histone deacetylase 9)
- HSP90AA1 (heat shock protein 90 alpha family class A member 1)
- CITED2 (Cbp/p300 interacting transactivator with ED-rich tail 2)
- EZR (ezrin)
- ANXA1 (annexin A1)
- HSP90AB1 (heat shock protein 90 alpha family class B member 1)
- HNRNPA1 (heterogeneous nuclear ribonucleoprotein A1)
- SRRM2 (serine/arginine repetitive matrix 2)
- EGFR (epidermal growth factor receptor)
- PCBP2 (poly(rC) binding protein 2)
- PPP1R15A (protein phosphatase 1 regulatory subunit 15A)
- NPM1 (nucleophosmin 1)
- PDGFC (platelet derived growth factor C)
- TMSB4X (thymosin beta 4 X-linked)
- RPS2 (ribosomal protein S2)
- HSPA8 (heat shock protein family A (Hsp70) member 8)
- RPL3 (ribosomal protein L3)
- MACROD2 (mono-ADP ribosylhydrolase 2)
- SAMD4A (sterile alpha motif domain containing 4A)
- RPS3 (ribosomal protein S3)
- RACK1 (receptor for activated C kinase 1)
- CSF1 (colony stimulating factor 1)
- BNIP3 (BCL2 interacting protein 3)
- ZNF608 (zinc finger protein 608)
- B2M (beta-2-microglobulin)
- RPS6 (ribosomal protein S6)
- ATF4 (activating transcription factor 4)
- EEF1A1 (eukaryotic translation elongation factor 1 alpha 1)
- RPS8 (ribosomal protein S8)
- SON (SON DNA and RNA binding protein)
- SFTPA2 (surfactant protein A2)
- RPL12 (ribosomal protein L12)
- RPL26 (ribosomal protein L26)
- RPS12 (ribosomal protein S12)
- EIF4G2 (eukaryotic translation initiation factor 4 gamma 2)
- RPS14 (ribosomal protein S14)
- MYO5C (myosin VC)
- RPS27 (ribosomal protein S27)
- AMOTL2 (angiomotin like 2)
- JUN (Jun proto-oncogene, AP-1 transcription factor subunit)
- SHC1 (SHC adaptor protein 1)
- CLU (clusterin)
- YBX1 (Y-box binding protein 1)
- PNN (pinin, desmosome associated protein)
- DNAJC5 (DnaJ heat shock protein family (Hsp40) member C5)
- SET (SET nuclear proto-oncogene)
- SPTAN1 (spectrin alpha, non-erythrocytic 1)
- CALM1 (calmodulin 1)
- MYL6 (myosin light chain 6)
- MPP2 (MAGUK p55 scaffold protein 2)
- RAB27B (RAB27B, member RAS oncogene family)
- EIF1 (eukaryotic translation initiation factor 1)
- RPS17 (ribosomal protein S17)
- RHOB (ras homolog family member B)
- WDR43 (WD repeat domain 43)
- SPATS2L (spermatogenesis associated serine rich 2 like)
- BNIP3L (BCL2 interacting protein 3 like)
- TXNIP (thioredoxin interacting protein)
- BRD2 (bromodomain containing 2)
- PPP3CA (protein phosphatase 3 catalytic subunit alpha)
- HSPD1 (heat shock protein family D (Hsp60) member 1)
- DSTN (destrin, actin depolymerizing factor)
- PLK2 (polo like kinase 2)
- SMC3 (structural maintenance of chromosomes 3)
- RPS4X (ribosomal protein S4 X-linked)
- FER1L6 (fer-1 like family member 6)
- RPS3A (ribosomal protein S3A)
- DIAPH1 (diaphanous related formin 1)
- YWHAH (tyrosine 3-monooxygenase/tryptophan 5-monooxygenase activation protein eta)
- RPS18 (ribosomal protein S18)
- ARL4C (ARF like GTPase 4C)
- NAP1L1 (nucleosome assembly protein 1 like 1)
- BBS9 (Bardet-Biedl syndrome 9)
- HECA (HECA ribonucleoprotein granule regulator)
- RPL36 (ribosomal protein L36)
- HADHA (hydroxyacyl-CoA dehydrogenase trifunctional multienzyme complex subunit alpha)
- ID3 (inhibitor of DNA binding 3)
- MACF1 (microtubule actin crosslinking factor 1)
- RPL18 (ribosomal protein L18)
- APLP2 (amyloid beta precursor like protein 2)
- GATA6 (GATA binding protein 6)
- PLCE1 (phospholipase C epsilon 1)
- SGMS2 (sphingomyelin synthase 2)
- TLN1 (talin 1)
- KIF5C (kinesin family member 5C)
- NRDC (nardilysin convertase)
- PRKN (parkin RBR E3 ubiquitin protein ligase)
- TPM3 (tropomyosin 3)
- NFE2L1 (NFE2 like bZIP transcription factor 1)
- RPL27 (ribosomal protein L27)
- HNRNPDL (heterogeneous nuclear ribonucleoprotein D like)
- PRRC2C (proline rich coiled-coil 2C)
- DAPK3 (death associated protein kinase 3)
- ITSN1 (intersectin 1)
- NACA (nascent polypeptide associated complex subunit alpha)
- IMPDH2 (inosine monophosphate dehydrogenase 2)
- ERC2 (ELKS/RAB6-interacting/CAST family member 2)
- RPL23 (ribosomal protein L23)

Decreased expression (100):
GAPDH, PTMA, RBMS3, SCD, HSPA5, NFAT5, DLG1, CPED1, INPP4B, VCL, HSP90B1, CACNB4, CAMKMT, IMMP2L, NFIA, ERO1A, BMP10, AGAP1, PDE4B, MINDY2, FNDC3B, PARD3, SSBP2, NBEA, NPAS2,
MSI2, EIF4A2, TTC28, EVI5, TPT1, SOX6, GARS1, FOXP1, DENND1A, RBM39, LCORL, PRELID2, ECT2, NEBL, EML4, S100A6, WSB1, PYGB, EFNA5, TAS2R14, CAMTA1, CYB5B, ZCCHC7, GNB1, GLI2,
MTHFD1L, ACTG1, GBE1, ANKRD11, FLNB, BIRC6, EPS8, GPHN, ADAM10, TTC3, HNRNPA2B1, SMNDC1, CDC73, FUS, FHIT, DPYD, ALDH3A2, CAMK1D, GNPDA1, PNISR, TCF12, ASXL1, AHNAK, DIAPH2, KIAA1958,
HNRNPK, IARS1, PTBP2, SBF2, ZMYND8, RAB1A, SMYD3, HJURP, ANKRD10, UBR5, NF1, ANKRD17, CALU, MON2, ADNP, NUCKS1, FBXO11, ZMYM2, ASPH, GPATCH8, PTK2, UNC13A, JMJD1C, MDM2, QKI
